Organism: Homo sapiens
Source: Harmonizome dataset DeepCoverMOA Drug Mechanisms of Action
Set type: drug perturbation
Association: gene-small molecule associations by differential expression of gene following small molecule perturbation
Measurement: protein expression by mass spectrometry

High expression (99):
- NR1D2 (nuclear receptor subfamily 1 group D member 2)
- SBSN (suprabasin)
- AZGP1 (alpha-2-glycoprotein 1, zinc-binding)
- SH3BP5L (SH3 binding domain protein 5 like)
- KLHL15 (kelch like family member 15)
- TPGS1 (tubulin polyglutamylase complex subunit 1)
- FBXW2 (F-box and WD repeat domain containing 2)
- AKNA (AT-hook transcription factor)
- SLC38A1 (solute carrier family 38 member 1)
- MARCHF7 (membrane associated ring-CH-type finger 7)
- AGTRAP (angiotensin II receptor associated protein)
- TSPAN31 (tetraspanin 31)
- RUFY3 (RUN and FYVE domain containing 3)
- MT1L (metallothionein 1L (pseudogene))
- ALDH1L2 (aldehyde dehydrogenase 1 family member L2)
- LTBP1 (latent transforming growth factor beta binding protein 1)
- SPEG (striated muscle enriched protein kinase)
- PEX13 (peroxisomal biogenesis factor 13)
- CASTOR2 (cytosolic arginine sensor for mTORC1 subunit 2)
- AMPD1 (adenosine monophosphate deaminase 1)
- MROH6 (maestro heat like repeat family member 6)
- KMT2B (lysine methyltransferase 2B)
- SH3YL1 (SH3 and SYLF domain containing 1)
- PXYLP1 (2-phosphoxylose phosphatase 1)
- ZDHHC8 (zDHHC palmitoyltransferase 8)
- TTLL5 (tubulin tyrosine ligase like 5)
- LRFN1 (leucine rich repeat and fibronectin type III domain containing 1)
- PIGH (phosphatidylinositol glycan anchor biosynthesis class H)
- ACD (ACD shelterin complex subunit and telomerase recruitment factor)
- LAMA2 (laminin subunit alpha 2)
- ZBED6 (zinc finger BED-type containing 6)
- USP31 (ubiquitin specific peptidase 31)
- ZNF267 (zinc finger protein 267)
- B4GALT3 (beta-1,4-galactosyltransferase 3)
- DCLRE1C (DNA cross-link repair 1C)
- SLC2A13 (solute carrier family 2 member 13)
- PRKCQ (protein kinase C theta)
- LRFN3 (leucine rich repeat and fibronectin type III domain containing 3)
- NLRC3 (NLR family CARD domain containing 3)
- SH3BP5 (SH3 domain binding protein 5)
- LRRC28 (leucine rich repeat containing 28)
- TPM1 (tropomyosin 1)
- FBXL17 (F-box and leucine rich repeat protein 17)
- STXBP6 (syntaxin binding protein 6)
- MUL1 (mitochondrial E3 ubiquitin protein ligase 1)
- PDIK1L (PDLIM1 interacting kinase 1 like)
- SIGIRR (single Ig and TIR domain containing)
- UNC93B1 (unc-93B1 regulator of TLR signaling)
- PDE5A (phosphodiesterase 5A)
- CLIP4 (CAP-Gly domain containing linker protein family member 4)
- CDCA4 (cell division cycle associated 4)
- DOP1A (DOP1 leucine zipper like protein A)
- MEF2A (myocyte enhancer factor 2A)
- ZNF888 (zinc finger protein 888)
- TMEM98 (transmembrane protein 98)
- UHMK1 (U2AF homology motif kinase 1)
- TMEM135 (transmembrane protein 135)
- KLHL29 (kelch like family member 29)
- PIGU (phosphatidylinositol glycan anchor biosynthesis class U)
- PLEKHA4 (pleckstrin homology domain containing A4)
- TMCC1 (transmembrane and coiled-coil domain family 1)
- LSM3 (LSM3 homolog, U6 small nuclear RNA and mRNA degradation associated)
- KRTCAP3 (keratinocyte associated protein 3)
- ATF1 (activating transcription factor 1)
- CNOT7 (CCR4-NOT transcription complex subunit 7)
- NDFIP1 (Nedd4 family interacting protein 1)
- TELO2 (telomere maintenance 2)
- GPRASP2 (G protein-coupled receptor associated sorting protein 2)
- NRBP2 (nuclear receptor binding protein 2)
- CCDC85B (coiled-coil domain containing 85B)
- OASL (2'-5'-oligoadenylate synthetase like)
- TIMM10 (translocase of inner mitochondrial membrane 10)
- CEP104 (centrosomal protein 104)
- MZT2B (mitotic spindle organizing protein 2B)
- CCAR2 (cell cycle and apoptosis regulator 2)
- ASTE1 (asteroid structure-specific endonuclease 1)
- SMCR8 (SMCR8-C9orf72 complex subunit)
- SLC12A4 (solute carrier family 12 member 4)
- DDN (dendrin)
- SCG2 (secretogranin II)
- DYNC2I1 (dynein 2 intermediate chain 1)
- GVINP1 (GTPase, very large interferon inducible pseudogene 1)
- ZNF628 (zinc finger protein 628)
- TTC14 (tetratricopeptide repeat domain 14)
- PITX1 (paired like homeodomain 1)
- DPYSL2 (dihydropyrimidinase like 2)
- GFOD2 (Gfo/Idh/MocA-like oxidoreductase domain containing 2)
- DHRS11 (dehydrogenase/reductase 11)
- DES (desmin)
- ERICH5 (glutamate rich 5)
- STARD3 (StAR related lipid transfer domain containing 3)
- ALG10B (ALG10 alpha-1,2-glucosyltransferase B)
- BOD1 (biorientation of chromosomes in cell division 1)
- TNFAIP3 (TNF alpha induced protein 3)
- COL6A3 (collagen type VI alpha 3 chain)
- SIKE1 (suppressor of IKBKE 1)
- KMT5C (lysine methyltransferase 5C)
- ATL1 (atlastin GTPase 1)
- FERRY3 (FERRY endosomal RAB5 effector complex subunit 3)

Low expression (100):
- FGFBP1 (fibroblast growth factor binding protein 1)
- SRD5A3 (steroid 5 alpha-reductase 3)
- SEPTIN7 (septin 7)
- LSM10 (LSM10, U7 small nuclear RNA associated)
- FGB (fibrinogen beta chain)
- DOHH (deoxyhypusine hydroxylase)
- TWF1 (twinfilin actin binding protein 1)
- PABIR1 (PP2A Aalpha (PPP2R1A) and B55A (PPP2R2A) interacting phosphatase regulator 1)
- ADSS1 (adenylosuccinate synthase 1)
- SLC35F3 (solute carrier family 35 member F3)
- CELSR3 (cadherin EGF LAG seven-pass G-type receptor 3)
- PPP4R4 (protein phosphatase 4 regulatory subunit 4)
- RPE (ribulose-5-phosphate-3-epimerase)
- ZBED2 (zinc finger BED-type containing 2)
- ARHGAP42 (Rho GTPase activating protein 42)
- LGALSL (galectin like)
- TM7SF3 (transmembrane 7 superfamily member 3)
- HTT (huntingtin)
- ANGPTL4 (angiopoietin like 4)
- MIEN1 (migration and invasion enhancer 1)
- ZXDC (ZXD family zinc finger C)
- AP1S3 (adaptor related protein complex 1 subunit sigma 3)
- HOXB7 (homeobox B7)
- SYNE4 (spectrin repeat containing nuclear envelope family member 4)
- HRH1 (histamine receptor H1)
- POMT1 (protein O-mannosyltransferase 1)
- EGR1 (early growth response 1)
- NAT1 (N-acetyltransferase 1)
- IFI30 (IFI30 lysosomal thiol reductase)
- PARD6A (par-6 family cell polarity regulator alpha)
- ITGB1 (integrin subunit beta 1)
- ZNF780A (zinc finger protein 780A)
- MANEAL (mannosidase endo-alpha like)
- MERTK (MER proto-oncogene, tyrosine kinase)
- SLC35B1 (solute carrier family 35 member B1)
- SLC25A37 (solute carrier family 25 member 37)
- PRXL2A (peroxiredoxin like 2A)
- AIF1L (allograft inflammatory factor 1 like)
- ZBTB4 (zinc finger and BTB domain containing 4)
- CST6 (cystatin E/M)
- CYB5R2 (cytochrome b5 reductase 2)
- DYNLT3 (dynein light chain Tctex-type 3)
- BRWD3 (bromodomain and WD repeat domain containing 3)
- GPN2 (GPN-loop GTPase 2)
- ACTBL2 (actin beta like 2)
- METTL22 (methyltransferase 22, Kin17 lysine)
- FAM110C (family with sequence similarity 110 member C)
- ABTB2 (ankyrin repeat and BTB domain containing 2)
- ATP5F1D (ATP synthase F1 subunit delta)
- MFAP3 (microfibril associated protein 3)
- C6orf47 (chromosome 6 open reading frame 47)
- PTRHD1 (peptidyl-tRNA hydrolase domain containing 1)
- UBQLN2 (ubiquilin 2)
- HM13 (histocompatibility minor 13)
- IL10RB (interleukin 10 receptor subunit beta)
- KIAA0753 (KIAA0753)
- ZNF823 (zinc finger protein 823)
- FAM53C (family with sequence similarity 53 member C)
- SLC19A2 (solute carrier family 19 member 2)
- XBP1 (X-box binding protein 1)
- SSR3 (signal sequence receptor subunit 3)
- TMEM63A (transmembrane protein 63A)
- ARSB (arylsulfatase B)
- PALM (paralemmin)
- DDAH2 (DDAH family member 2, ADMA-independent)
- POLH (DNA polymerase eta)
- MPHOSPH9 (M-phase phosphoprotein 9)
- F13A1 (coagulation factor XIII A chain)
- B4GALNT1 (beta-1,4-N-acetyl-galactosaminyltransferase 1)
- PIM3 (Pim-3 proto-oncogene, serine/threonine kinase)
- AKR1B1 (aldo-keto reductase family 1 member B)
- PDZD11 (PDZ domain containing 11)
- MYOM2 (myomesin 2)
- RAB19 (RAB19, member RAS oncogene family)
- ALKBH5 (alkB homolog 5, RNA demethylase)
- ST3GAL4 (ST3 beta-galactoside alpha-2,3-sialyltransferase 4)
- HAUS7 (HAUS augmin like complex subunit 7)
- GID4 (GID complex subunit 4 homolog)
- PLEK2 (pleckstrin 2)
- TET2 (tet methylcytosine dioxygenase 2)
- SLC7A1 (solute carrier family 7 member 1)
- UQCRH (ubiquinol-cytochrome c reductase hinge protein)
- SLC39A3 (solute carrier family 39 member 3)
- CHRD (chordin)
- PEX5 (peroxisomal biogenesis factor 5)
- PSMG2 (proteasome assembly chaperone 2)
- ING4 (inhibitor of growth family member 4)
- DCDC1 (doublecortin domain containing 1)
- ATXN7L3B (ataxin 7 like 3B)
- EXT1 (exostosin glycosyltransferase 1)
- LYSMD3 (LysM domain containing 3)
- ANKRD40 (ankyrin repeat domain 40)
- ATG4D (autophagy related 4D cysteine peptidase)
- CLTA (clathrin light chain A)
- PPP2CA (protein phosphatase 2 catalytic subunit alpha)
- MLXIPL (MLX interacting protein like)
- ZNF76 (zinc finger protein 76)
- FSIP2 (fibrous sheath interacting protein 2)
- DOLK (dolichol kinase)
- CCHCR1 (coiled-coil alpha-helical rod protein 1)

Set: Dinoprost
Link: https://pubchem.ncbi.nlm.nih.gov/compound/5280363
